# CPD002 PC3 6H-rofecoxib-10.0

Organism: Homo sapiens
Source: Enrichr library LINCS L1000 Chem Pert
Set type: genes differentially expressed after treatment with a drug or compound
Resource: https://clue.io/

Up-regulated or higher (75):
- AHCYL2 (adenosylhomocysteinase like 2)
- ALOX5AP (arachidonate 5-lipoxygenase activating protein)
- ALX3 (ALX homeobox 3)
- ATP2A3 (ATPase sarcoplasmic/endoplasmic reticulum Ca2+ transporting 3)
- ATXN7L1 (ataxin 7 like 1)
- BBS4 (Bardet-Biedl syndrome 4)
- BRAP (BRCA1 associated protein)
- BRD4 (bromodomain containing 4)
- BZW1 (basic leucine zipper and W2 domains 1)
- C2orf68 (chromosome 2 open reading frame 68)
- CAPRIN1 (cell cycle associated protein 1)
- CD86 (CD86 molecule)
- CDC14B (cell division cycle 14B)
- CENPN (centromere protein N)
- CFP (complement factor properdin)
- CHD4 (chromodomain helicase DNA binding protein 4)
- CHRNG (cholinergic receptor nicotinic gamma subunit)
- CKLF (chemokine like factor)
- CNPPD1 (cyclin Pas1/PHO80 domain containing 1)
- CR2 (complement C3d receptor 2)
- CREB1 (cAMP responsive element binding protein 1)
- CREM (cAMP responsive element modulator)
- DDR1 (discoidin domain receptor tyrosine kinase 1)
- DENND3 (DENN domain containing 3)
- DLEC1 (DLEC1 cilia and flagella associated protein)
- DNAH9 (dynein axonemal heavy chain 9)
- EDN1 (endothelin 1)
- ENPP1 (ectonucleotide pyrophosphatase/phosphodiesterase 1)
- EPHB2 (EPH receptor B2)
- EPS8 (EGFR pathway substrate 8, signaling adaptor)
- FAM135A (family with sequence similarity 135 member A)
- FAM149B1 (family with sequence similarity 149 member B1)
- FAM182B (family with sequence similarity 182 member B)
- FGA (fibrinogen alpha chain)
- FZD9 (frizzled class receptor 9)
- ITGB3 (integrin subunit beta 3)
- KANSL1L (KAT8 regulatory NSL complex subunit 1 like)
- KAT7 (lysine acetyltransferase 7)
- KHDRBS3 (KH RNA binding domain containing, signal transduction associated 3)
- KLHL21 (kelch like family member 21)
- MAPK13 (mitogen-activated protein kinase 13)
- MFSD1 (major facilitator superfamily domain containing 1)
- MIR9-1HG (MIR9-1 host gene)
- MNAT1 (MNAT1 component of CDK activating kinase)
- NPBWR2 (neuropeptides B and W receptor 2)
- NPEPL1 (aminopeptidase like 1)
- NQO2 (N-ribosyldihydronicotinamide:quinone dehydrogenase 2)
- NR2F6 (nuclear receptor subfamily 2 group F member 6)
- NRSN2 (neurensin 2)
- NRTN (neurturin)
- PAK4 (p21 (RAC1) activated kinase 4)
- PAPPA2 (pappalysin 2)
- PCBD1 (pterin-4 alpha-carbinolamine dehydratase 1)
- PCMT1 (protein-L-isoaspartate (D-aspartate) O-methyltransferase)
- PLXDC1 (plexin domain containing 1)
- PMP22 (peripheral myelin protein 22)
- PMPCA (peptidase, mitochondrial processing subunit alpha)
- PNLIPRP2 (pancreatic lipase related protein 2 (gene/pseudogene))
- PRY (PTPN13 like Y-linked)
- PTPRC (protein tyrosine phosphatase receptor type C)
- RAP1GAP (RAP1 GTPase activating protein)
- RARB (retinoic acid receptor beta)
- RASGRF1 (Ras protein specific guanine nucleotide releasing factor 1)
- REEP4 (receptor accessory protein 4)
- RGS5 (regulator of G protein signaling 5)
- RREB1 (ras responsive element binding protein 1)
- SOX11 (SRY-box transcription factor 11)
- ST3GAL6 (ST3 beta-galactoside alpha-2,3-sialyltransferase 6)
- TALDO1 (transaldolase 1)
- TANC2 (tetratricopeptide repeat, ankyrin repeat and coiled-coil containing 2)
- TLR4 (toll like receptor 4)
- ZSWIM1 (zinc finger SWIM-type containing 1)
- ZWILCH (zwilch kinetochore protein)
- ZWINT (ZW10 interacting kinetochore protein)
- ZXDB (zinc finger X-linked duplicated B)

Down-regulated or lower (55):
AFF1 ALDH6A1 ALDH9A1 B9D2 BCAR3 BECN1 BRD3OS CACNB2 CACYBP CAT CCDC15 CCDC33 CPNE6 CPOX CREG1 DHX38 DNMT1 ERBB2 G3BP1 GAPDH GUF1 HAT1 HNF4A HSPG2 IER3IP1
IFT81 IPO7 ITGB6 JUN KIF5B LMX1B MARS1 MATCAP2 MVB12B NPHS1 NPR2 NPTN NRXN2 NTRK2 OR7E47P PCLAF PPFIBP2 PPP2R5B PROM1 PSD4 RAMP2 RMC1 SCYL3 SERPINE1 TAPBPL
TEAD3 TM9SF1 TMEM50A TOX4 ZC3H7B
